# CPC006 HT29 6H-mw-a1-12-10.0

Organism: Homo sapiens
Source: Enrichr library LINCS L1000 Chem Pert
Set type: genes differentially expressed after treatment with a drug or compound
Resource: https://clue.io/

Up-regulated or higher (11):
ARHGAP25, BMP10, C6orf62, CPN2, FAM149B1, HEMK1, PTK2B, RFC5, SH3BP5, SLC14A2, TCERG1

Down-regulated or lower (6):
- NR0B2 (nuclear receptor subfamily 0 group B member 2)
- KAZN (kazrin, periplakin interacting protein)
- AK2 (adenylate kinase 2)
- CLN5 (CLN5 lysosomal BMP synthase)
- SOS2 (SOS Ras/Rho guanine nucleotide exchange factor 2)
- SYNRG (synergin gamma)
